Gene set: K562 TAK-901 1ΜM 24H
Species: Homo sapiens
Database: Enrichr library Sciplex Drug Perturbation Signatures 2025
Set type: genes differentially expressed after treatment with a drug or compound
Resource: https://jaspar.elixir.no/

Up-regulated or higher (498):
AAMDC, ABCB10, ABCC1, ABCC4, ABCC5, ABHD5, ABL1, ACSM3, ACVR2B, ACYP2, ADAMTS6, ADD2, AFF4, AHI1, AKAP9, ALDH1A1, ALDH3A1, ANK1, ANKHD1-EIF4EBP3, ANKIB1, ANO10, ANXA4, APOLD1, APTX, ARHGAP28,
ARHGAP35, ARID4B, ARK2N, ARRB1, ASAH1, ASAP1, ASH2L, ATAD2, ATAD2B, ATF6, ATF7IP, ATF7IP2, ATG2A, ATG5, ATG7, ATM, ATP11A, ATP6V0A2, ATP8A2, ATXN7L1, BAG6, BCAS3, BICD1, BICRAL, BLVRB,
BMPR2, BNIP3L, BSDC1, BSG, BTBD7, BTRC, CA8, CADM2, CAMKMT, CAPN7, CASK, CBFA2T2, CCDC91, CD47, CD84, CDC27, CDK6, CELF1, CERT1, CFAP70, CHD6, CHD9, CHEK1, CHPT1, CKAP5,
CLASP1, CLASP2, CLEC16A, CLHC1, CLTCL1, CNNM2, CNOT4, COA1, COG4, COG5, COL25A1, COP1, CORO1C, CPEB3, CPED1, CPQ, CR1L, CREB3L2, CREBBP, CRPPA, CRTAC1, CTNNAL1, CTSB, CUL3, CUL4A,
CUX1, CYP3A5, CYTH1, DCAF6, DCBLD2, DCP1A, DDX6, DENND1B, DENND4A, DLG1, DMAP1, DMGDH, DNAH14, DNAJC9, DNM1, DOCK7, DPF3, DPP8, DST, DYNC2I1, EEIG2, EIF2AK1, EIF2AK2, ELF2, ELL2,
ELOVL6, ENSA, EPB41, EPC1, EPS15, ERC1, ERC2, ERV3-1, EXO1, EXOC4, FAM120B, FAM135A, FAM149B1, FAM222B, FAM227B, FARS2, FAU, FAXDC2, FBXL17, FBXL20, FBXO9, FCHSD2, FECH, FER, FHIT,
FKBP8, FLOT2, FOXN3, FOXO3, FOXP1, FRYL, FYN, GAB3, GALNT10, GALNT2, GAPVD1, GDPD1, GIGYF2, GIT2, GLB1, GLG1, GNAQ, GOLM2, GPATCH8, GPBP1, GPBP1L1, GPC5, GSE1, GTF2IRD2B, GYPB,
GYPE, H2AC6, H2BC8, HBA1, HBA2, HBG1, HBG2, HBZ, HDAC8, HEATR5B, HECTD4, HERC1, HERC4, HIP1, HNRNPC, HOMER2, HOOK3, HSDL2, HSPB1, ICAM4, IGSF1, IMMP2L, INVS, IQGAP2, ITFG1,
ITGB1, ITM2B, JAK2, KANSL1, KAT2B, KATNBL1, KCNJ15, KDM1A, KDM6A, KDM7A, KEL, KIAA0513, KIFAP3, KLHL20, KLHL23, KMT2C, KRI1, KYAT3, LCOR, LGR4, LMO2, LPGAT1, LRBA, LRRC7, LTBP1,
MADD, MANBA, MAP2K5, MAP4K3, MARCHF6, MARCHF8, MBD5, MBTD1, MCF2L2, MED13, MED13L, MEF2A, MEIS2, MFSD2B, MGST3, MICU1, MIPOL1, MLLT10, MLXIP, MOB1B, MON2, MPG, MROH1, MTA3, MTHFR,
MYO3B, MYO9A, MYO9B, N4BP2L2, NACA, NALF1, NBEAL1, NCOA1, NCOA6, NEBL, NEK1, NFIA, NHSL3, NIPBL, NKTR, NPL, NPRL3, NR2C1, NSMAF, NSMCE2, OAT, OSBPL9, OXCT1, PACS1, PCDH9,
PCNX4, PDE3B, PEAK1, PFKFB3, PHACTR4, PHF21A, PHKB, PI4KA, PIGU, PIK3CA, PIN4, PIP5K1B, PKN2, PLA2G12A, PLCB1, PLCD1, POU6F2, PPIA, PPIL2, PPIL4, PPM1E, PPM1F, PPP1R12A, PPP4R3A, PRKAR2B,
PRKN, PRPSAP1, PSMD4, PSMD5, PSPH, PTH2R, PTK2, PTPN4, R3HDM2, RAB11FIP3, RAB27A, RAB2A, RAB5A, RABGAP1L, RAD51B, RB1, RBBP4, RBM20, RBM33, RCL1, RCOR3, RELN, RERG, RFESD, RFX3,
RFX7, RHCE, RHOT1, RIOK3, RNASE3, RNF138, RNF19A, RNF215, RNFT2, ROBO2, RORA, RPL11, RPL12, RPL13A, RPL18, RPL31, RPL32, RPL37, RPLP0, RPLP1, RPRD1A, RPRD2, RPS16, RPS2, RPS29,
RPS6KC1, RPS9, RREB1, RSRP1, SAMD8, SCAI, SDCCAG8, SEC62, SEMA3C, SERINC3, SFMBT2, SGMS1, SHLD1, SIK3, SLC11A2, SLC12A9, SLC22A4, SLC25A17, SLC25A21, SLC25A37, SLC2A13, SLC30A10, SLC30A9, SLC35E3, SLC44A2,
SLC44A5, SLCO1A2, SMAD6, SMG7, SNAP29, SNX1, SNX6, SOD2, SORBS1, SOS1, SOX6, SPAG9, SPATS2, SPECC1, SPTA1, SPTB, SPTSSB, SRPK2, SSBP2, SSBP3, SSH2, ST3GAL2, ST8SIA6, STAT2, STAT5B,
STAU1, STK38, SUCO, SUMF1, SUPT5H, TADA3, TAF15, TAF1B, TAFA2, TANGO2, TANK, TAOK1, TAPT1, TAX1BP1, TBC1D22A, TBC1D5, TBL1XR1, TCF7L2, TDRD3, TEC, TENM1, TESC, TESK2, TEX9, TFDP2,
TFR2, TIAM2, TLK1, TMCO1, TMEM117, TMEM131L, TMEM135, TMEM63A, TNFAIP8, TNNT1, TNRC6B, TOM1L2, TOP1, TOP6BL, TOR1AIP2, TPGS2, TRIM33, TRPM7, TRRAP, TTC21B, TTC3, TUSC3, TUT4, TXK, TXNDC16,
TXNIP, UBAP1, UBAP2, UBE2Q2, UBL4A, UBN2, UGGT2, UPF2, UPF3A, URGCP, USP15, USP24, USP34, VPS13B, VPS13D, VWA8, VWDE, WDR45, WDR7, WDR70, WNK1, WRN, WWOX, XIAP, XPR1,
YEATS2, YPEL1, ZBTB35, ZC3H7A, ZC3HAV1, ZDHHC17, ZER1, ZFPM2, ZHX3, ZMYM2, ZMYM4, ZMYND8, ZNF148, ZNF207, ZNF251, ZNF280D, ZNF33B, ZNF397, ZNF431, ZNF438, ZNF609, ZNRF1, ZRANB3

Down-regulated or lower (499):
AAK1 AARS1 ABHD2 ACACA ACBD6 ACO2 ACSL3 ACTN4 ADAM17 ADAMTS14 ADAMTS3 ADD3 ADGRE2 ADGRE5 ADGRV1 AFF1 AFG2A AGAP3 AHCTF1 AIG1 AK1 AK2 AKIRIN1 ALDH1A2 AMBRA1
ANGPT1 ANK3 ANKRD11 ANKRD17 ARHGAP12 ARHGAP21 ARHGAP6 ARL15 ARMC8 ASPH ASPM ATP2A2 ATP2A3 ATP2B4 ATP5F1B ATXN2 B3GALNT2 BACH2 BAZ1B BCAP31 BCAT1 BCL2L1 BCOR BLM BLTP3B
BMP2K BRD4 BUB1 CALR CALU CANX CAPN2 CAPZA1 CAPZB CARD11 CASS4 CAVIN1 CBFA2T3 CBL CCAR1 CD2AP CD44 CD55 CDC123 CDCP1 CDKAL1 CENPC CENPE CENPF CENPU
CEP290 CEP295 CEP350 CFAP161 CFLAR CHCHD10 CHD4 CLIC1 CLIP1 CLOCK CMIP CMPK1 CMSS1 CNKSR3 CNOT10 COLGALT1 COMT CRKL CSE1L CTDSPL2 CTSC CYRIB DAPK1 DCHS2 DDI2
DDIT4 DDX10 DDX46 DDX56 DFFA DIAPH1 DIAPH3 DIP2B DNAAF5 DNAJC1 DNAJC10 DNAJC5 DYNC1H1 ECD ECPAS EEA1 EGFL7 EIF2B3 EIF2S3 EIF3B EIF3E EIF3I EIF4G1 EIF4G3 EIF5B
ENO1 ENOX2 EPB41L2 ERGIC1 ERI3 ESRRB ESYT1 ETV1 EVL EXOC6 F2RL3 FAF1 FAM13A FAM13B FAM171A1 FANCA FANCI FBXL13 FBXO11 FBXO28 FBXW7 FDPS FGF13 FKBP5 FLNA
FNBP4 FNDC3B FOSL1 FOXK2 FUT8 FYCO1 GAB2 GABRG3 GAPDH GART GATAD2A GATAD2B GBE1 GDI2 GFPT1 GLUL GLYR1 GNB1 GNPDA1 GPATCH4 GRAP2 GRB10 GRIN2D GSPT1 GTF2IRD1
GYS1 H2BC11 HADHA HDAC1 HDAC7 HDLBP HEATR1 HM13 HMGA1 HNRNPM HOMER1 HSF1 HSP90AA1 HSP90AB1 HSP90B1 HSPA5 HSPA9 HYCC2 HYOU1 IARS1 IGF2BP1 ILF3 ILRUN INSIG1 IPO7
IQGAP1 ITGA5 ITPR1 JAK1 KANK2 KARS1 KAZN KCNQ5 KCTD20 KDM5A KDM5B KHDC4 KHSRP KIF14 KIF20B KIF21A KIF2A KIF2C KNL1 KPNA6 KPNB1 KYAT1 LAPTM4B LAPTM5 LDHA
LDLR LIMS1 LIN28B LMAN1 LOC112694756 LONP1 LPIN1 LRIF1 LRP12 LRRC61 LRRC8B LSG1 MACF1 MAML2 MAP3K5 MAP3K7 MAP4 MAP4K4 MAPK1 MARCHF7 MBNL1 MCM4 MDN1 MECP2 MED12
MED27 MEF2C METAP1 METTL16 MGAT5 MKI67 MORF4L2 MSI2 MTCH2 MTF2 MTHFD1L MUSK MYB NAA15 NAA25 NAP1L1 NAP1L4 NBAS NCALD NCAM2 NCAPG2 NCKAP1 NCOA3 NDUFAF6 NEDD4L
NFAT5 NFATC3 NFE2L2 NIBAN1 NMT1 NOL10 NOL9 NOP58 NR2F2 NR6A1 NRDC NRIP1 NUCB1 NUDC NUFIP2 NUP107 NUP205 NUP214 ODR4 OLA1 OPA3 OSBPL8 P2RX1 P4HB PA2G4
PARP1 PARPBP PDCD11 PDCD6IP PDE8A PDIA3 PDIA6 PDLIM5 PDS5A PDZD8 PEX14 PHF12 PHGDH PIK3CB PIP5K1A PITPNA PKIB PKM PLAGL1 PLCL1 PLIN3 PLOD1 POLA1 POLA2 POLR3E
POM121 POT1 POTEF PPA1 PPIB PPM1G PPP2R5C PPP6R2 PRKCA PRKCB PRKDC PRRC2C PSMD1 PSMD14 PSME4 PTCD3 PTEN PTGES3 PTPN7 PTPRA PTPRR PUM3 PUS7 QSER1 R3HDM1
RAB11FIP1 RAI14 RANBP2 RAP1B RARS1 RBBP5 RBBP6 RBM15 RBM6 RBMX RCOR1 RERE REV3L RHAG RHOA RHOH RNF157 RNF217 RNF4 RPL19 RPL29 RPL6 RPN2 RPS5 RRP1B
RSL1D1 RTN4 RUNX1 RUVBL2 S100PBP SACK1A SAPCD2 SCAF8 SCARB1 SCD SCFD2 SCN9A SEC13 SEC31A SELENOI SEMA4B SEPTIN11 SEPTIN9 SERBP1 SET SETD5 SETX SF3B3 SFPQ SH2B3
SHLD2 SKI SLA2 SLC16A1 SLC1A5 SLC25A1 SLC2A3 SLC35F2 SLC38A1 SLC39A11 SLC39A14 SLC3A2 SLC5A3 SLC6A6 SLC7A11 SLCO2B1 SMAP2 SMARCC1 SMCHD1 SMIM44 SMYD3 SND1 SON SORCS1 SORT1
SPIDR SPIRE1 SPRED1 SPRED2 SPTBN1 SREBF2 SRGN SRRM2 ST6GAL1 STAT3 STIP1 STMN1 STON2 STRIP2 STXBP5 SUSD1 SYNCRIP TAC4 TAF3 TAGLN2 TBL1X TCEA1 TET3 TFRC TGFB1
TGFBR3 THOC2 TIMP1 TMEM165 TMEM273 TMPO TNPO1 TNPO2 TNPO3 TOP2A TOP2B TPR TRA2A TRIM27 TSLIG1 TUBA1B TUBB TXNRD1 U2SURP UBA6 UBE2D2 UBE2J2 UBR4 UBR5 UNC13D
URB1 USP14 USP37 USP48 USP6NL VARS1 VCL VIM VMP1 VPS26A WARS1 WASL WDR33 WDR62 XPO1 XPO4 XRCC5 XRN2 YARS1 YES1 YWHAG ZC3H12C ZKSCAN1 ZNRF3
